Organism: Homo sapiens
Source: Harmonizome dataset CMAP Signatures of Differentially Expressed Genes for Small Molecules
Set type: small molecule perturbation
Association: gene-small molecule associations by differential expression of gene following small molecule perturbation
Measurement: gene expression by microarray

Increased expression (97):
- ABCA12 (ATP binding cassette subfamily A member 12)
- ABCB6 (ATP binding cassette subfamily B member 6 (LAN blood group))
- ABHD6 (abhydrolase domain containing 6, acylglycerol lipase)
- ACRV1 (acrosomal vesicle protein 1)
- ACTN2 (actinin alpha 2)
- AKAP7 (A-kinase anchoring protein 7)
- APOLD1 (apolipoprotein L domain containing 1)
- ARTN (artemin)
- ARVCF (ARVCF delta catenin family member)
- BMP3 (bone morphogenetic protein 3)
- BUB1 (BUB1 mitotic checkpoint serine/threonine kinase)
- CACNB1 (calcium voltage-gated channel auxiliary subunit beta 1)
- CDY1 (chromodomain Y-linked 1)
- CEMP1 (cementum protein 1)
- CLCA1 (chloride channel accessory 1)
- COL14A1 (collagen type XIV alpha 1 chain)
- COPE (coat protein complex I subunit epsilon)
- CXCL8 (C-X-C motif chemokine ligand 8)
- DRD2 (dopamine receptor D2)
- DST (dystonin)
- EML2 (EMAP like 2)
- EMP1 (epithelial membrane protein 1)
- ERG (ETS transcription factor ERG)
- ESR1 (estrogen receptor 1)
- ESR2 (estrogen receptor 2)
- FGB (fibrinogen beta chain)
- FST (follistatin)
- GART (phosphoribosylglycinamide formyltransferase, phosphoribosylglycinamide synthetase, phosphoribosylaminoimidazole synthetase)
- GNAT2 (G protein subunit alpha transducin 2)
- GRIK5 (glutamate ionotropic receptor kainate type subunit 5)
- GRM2 (glutamate metabotropic receptor 2)
- GSDME (gasdermin E)
- GSK3A (glycogen synthase kinase 3 alpha)
- H3C1 (H3 clustered histone 1)
- HBS1L (HBS1 like translational GTPase)
- HIPK2 (homeodomain interacting protein kinase 2)
- HLA-G (major histocompatibility complex, class I, G)
- HSPB6 (heat shock protein family B (small) member 6)
- IFT38 (intraflagellar transport 38)
- IL11 (interleukin 11)
- INA (internexin neuronal intermediate filament protein alpha)
- ITM2C (integral membrane protein 2C)
- KCNIP2 (potassium voltage-gated channel interacting protein 2)
- KLK13 (kallikrein related peptidase 13)
- KMO (kynurenine 3-monooxygenase)
- LDB3 (LIM domain binding 3)
- LIG4 (DNA ligase 4)
- LIMK1 (LIM domain kinase 1)
- LLGL1 (LLGL scribble cell polarity complex component 1)
- LPL (lipoprotein lipase)
- LRRC61 (leucine rich repeat containing 61)
- LRRN3 (leucine rich repeat neuronal 3)
- LYVE1 (lymphatic vessel endothelial hyaluronan receptor 1)
- MAP2 (microtubule associated protein 2)
- MAPK10 (mitogen-activated protein kinase 10)
- MET (MET proto-oncogene, receptor tyrosine kinase)
- MID1 (midline 1)
- MTRF1L (mitochondrial translation release factor 1 like)
- MTSS2 (MTSS I-BAR domain containing 2)
- MYL4 (myosin light chain 4)
- NEK11 (NIMA related kinase 11)
- NEURL1 (neuralized E3 ubiquitin protein ligase 1)
- NF1 (neurofibromin 1)
- NOS1AP (nitric oxide synthase 1 adaptor protein)
- NR5A2 (nuclear receptor subfamily 5 group A member 2)
- NRN1 (neuritin 1)
- PAQR6 (progestin and adipoQ receptor family member 6)
- PCSK6 (proprotein convertase subtilisin/kexin type 6)
- PDLIM5 (PDZ and LIM domain 5)
- PDZD2 (PDZ domain containing 2)
- PON1 (paraoxonase 1)
- PRND (prion like protein doppel)
- PRSS50 (serine protease 50)
- PTGDS (prostaglandin D2 synthase)
- PXDC1 (PX domain containing 1)
- RNF186 (ring finger protein 186)
- RPH3A (rabphilin 3A)
- S100A8 (S100 calcium binding protein A8)
- SHANK2 (SH3 and multiple ankyrin repeat domains 2)
- SIGLEC6 (sialic acid binding Ig like lectin 6)
- SLC24A3 (solute carrier family 24 member 3)
- SLC43A3 (solute carrier family 43 member 3)
- SLC7A1 (solute carrier family 7 member 1)
- SPN (sialophorin)
- SPTBN1 (spectrin beta, non-erythrocytic 1)
- SSX3 (SSX family member 3)
- TAT (tyrosine aminotransferase)
- TBC1D22A (TBC1 domain family member 22A)
- TLE2 (TLE family member 2, transcriptional corepressor)
- TMEM63A (transmembrane protein 63A)
- TMPRSS2 (transmembrane serine protease 2)
- TNFAIP6 (TNF alpha induced protein 6)
- TSHZ2 (teashirt zinc finger homeobox 2)
- WIF1 (Wnt inhibitory factor 1)
- WSCD1 (WSC domain sialate O sulfotransferase 1)
- ZNF287 (zinc finger protein 287)
- ZNF440 (zinc finger protein 440)

Decreased expression (99):
- ADRA2C (adrenoceptor alpha 2C)
- AKAP12 (A-kinase anchoring protein 12)
- AKR1C2 (aldo-keto reductase family 1 member C2)
- AKR1C3 (aldo-keto reductase family 1 member C3)
- ARHGEF3 (Rho guanine nucleotide exchange factor 3)
- ARL15 (ARF like GTPase 15)
- ASAP1 (ArfGAP with SH3 domain, ankyrin repeat and PH domain 1)
- ATG4A (autophagy related 4A cysteine peptidase)
- BCL7B (BAF chromatin remodeling complex subunit BCL7B)
- BIK (BCL2 interacting killer)
- BTF3P12 (basic transcription factor 3 pseudogene 12)
- C1GALT1 (core 1 synthase, glycoprotein-N-acetylgalactosamine 3-beta-galactosyltransferase 1)
- C5 (complement C5)
- C9orf40 (chromosome 9 open reading frame 40)
- CASP3 (caspase 3)
- CEBPA (CCAAT enhancer binding protein alpha)
- CEP72 (centrosomal protein 72)
- CHST7 (carbohydrate sulfotransferase 7)
- CLASP1 (cytoplasmic linker associated protein 1)
- CLCN5 (Cl-/H+ antiporter 5)
- CLUHP3 (CLUH pseudogene 3)
- CORO2A (coronin 2A)
- CRISPLD2 (cysteine rich secretory protein LCCL domain containing 2)
- CRY1 (cryptochrome circadian regulator 1)
- CUTC (cutC copper transporter)
- DDX43 (DEAD-box helicase 43)
- DHRS3 (dehydrogenase/reductase 3)
- FAM53B (family with sequence similarity 53 member B)
- FGD6 (FYVE, RhoGEF and PH domain containing 6)
- FLCN (folliculin)
- FLRT3 (fibronectin leucine rich transmembrane protein 3)
- GABPA (GA binding protein transcription factor subunit alpha)
- GABRB2 (gamma-aminobutyric acid type A receptor subunit beta2)
- GLI3 (GLI family zinc finger 3)
- GMEB1 (glucocorticoid modulatory element binding protein 1)
- GMIP (GEM interacting protein)
- GNB1L (G protein subunit beta 1 like)
- GPRC5C (G protein-coupled receptor class C group 5 member C)
- H3C8 (H3 clustered histone 8)
- HAUS6 (HAUS augmin like complex subunit 6)
- HIRA (histone cell cycle regulator)
- ID1 (inhibitor of DNA binding 1)
- IRAK4 (interleukin 1 receptor associated kinase 4)
- IRF6 (interferon regulatory factor 6)
- IRX4 (iroquois homeobox 4)
- KAT2B (lysine acetyltransferase 2B)
- KIFAP3 (kinesin associated protein 3)
- LOC730101 (uncharacterized LOC730101)
- LRP5L (LDL receptor related protein 5 like (pseudogene))
- MECR (mitochondrial trans-2-enoyl-CoA reductase)
- METTL25B (methyltransferase like 25B)
- MFSD11 (major facilitator superfamily domain containing 11)
- MMP9 (matrix metallopeptidase 9)
- MPDU1 (mannose-P-dolichol utilization defect 1)
- MTARC1 (mitochondrial amidoxime reducing component 1)
- NAGK (N-acetylglucosamine kinase)
- NKAIN1 (sodium/potassium transporting ATPase interacting 1)
- ORC2 (origin recognition complex subunit 2)
- PALB2 (partner and localizer of BRCA2)
- PHACTR4 (phosphatase and actin regulator 4)
- PLEKHO1 (pleckstrin homology domain containing O1)
- PMM1 (phosphomannomutase 1)
- PRPH (peripherin)
- PYCR3 (pyrroline-5-carboxylate reductase 3)
- RAB23 (RAB23, member RAS oncogene family)
- RASA2 (RAS p21 protein activator 2)
- REEP4 (receptor accessory protein 4)
- RFTN1 (raftlin, lipid raft linker 1)
- RIBC2 (RIB43A domain with coiled-coils 2)
- RPS6KA5 (ribosomal protein S6 kinase A5)
- SCGB2A2 (secretoglobin family 2A member 2)
- SCHIP1 (schwannomin interacting protein 1)
- SETMAR (SET and mariner transposase domain methyltransferase)
- SH3GLB2 (SH3 domain containing GRB2 like, endophilin B2)
- SIRAL2 (SIR2 antiphage like 2)
- SLC6A14 (solute carrier family 6 member 14)
- SPAG1 (sperm associated antigen 1)
- SPATA2L (spermatogenesis associated 2 like)
- SPIDR (scaffold protein involved in DNA repair)
- TM6SF1 (transmembrane 6 superfamily member 1)
- TNKS2 (tankyrase 2)
- TOPORS (TOP1 binding arginine/serine rich protein, E3 ubiquitin ligase)
- TRIM5 (tripartite motif containing 5)
- TRMU (tRNA mitochondrial 2-thiouridylase)
- TRPC4AP (transient receptor potential cation channel subfamily C member 4 associated protein)
- TTC17 (tetratricopeptide repeat domain 17)
- VCPKMT (valosin containing protein lysine methyltransferase)
- WDR18 (WD repeat domain 18)
- WDR19 (WD repeat domain 19)
- YPEL5 (yippee like 5)
- ZFYVE16 (zinc finger FYVE-type containing 16)
- ZNF189 (zinc finger protein 189)
- ZNF212 (zinc finger protein 212)
- ZNF226 (zinc finger protein 226)
- ZNF273 (zinc finger protein 273)
- ZNF329 (zinc finger protein 329)
- ZNF573 (zinc finger protein 573)
- ZNF696 (zinc finger protein 696)
- ZNF83 (zinc finger protein 83)

Gene set: chrysin-5505
